Organism: Homo sapiens
Source: Enrichr library Disease Perturbations from GEO
Set type: genes differentially expressed in disease samples or models against controls
Resource: http://www.ncbi.nlm.nih.gov/geo/

Up-regulated or higher (162):
ACTA1, ACTB, ADAR, APOD, ARL6IP5, ARPC2, ASB8, ATP1B1, ATP6V1G1, B2M, C12orf75, CALM1, CAT, CD59, CEBPD, CFD, CMYA5, CPED1, CSDE1, CXCL10, CYAT1, DCAF6, DCN, DDIT4, DYNLL1,
ECI2, EEF1A1P9, EIF4B, FABP7, FBP2, FBXO32, FCGR3B, FEZ2, FHL1, FIG4, FKBP5, FOLR1, FSTL1, GAPDH, GBP1, GLRX, GLUL, GPD1L, GSTM1, GSTM2, H1-2, H3P6, HADHB, HBA1, HBB,
HLA-A, HLA-B, HLA-C, HLA-DPA1, HLA-DQA1, HLA-DRA, HLA-DRB1, HLA-DRB5, HNRNPA3, HSP90AA1, IDI2, IDO1, IFI27, IFI44L, IFIT3, IFITM1, IFITM2, IFITM3, IGK, ISG15, ITM2B, KARS1, KCNJ2, KLF10, LAP3,
LGR5, LIMCH1, LOC100506966, LPL, LRP1B, LRRC43, MALAT1, MAT2A, MB, MPC1, MRFAP1, MRPL36, MT-ATP6, MT-CO1, MT-CO2, MT-ND2, MT-ND3, MT-ND4, MT1H, MT1HL1, MT1X, MT2A, MX1, MYBPC1, MYH1,
MYL1, MYL2, MYOT, NCOA4, NEAT1, NEB, NEDD8, NNMT, NRAP, NRIP1, NUCKS1, OPTN, OR7E104P, OSBPL11, PDK4, PFKFB3, PFKM, PLA2G2A, PLSCR1, PPP1R3C, PSMC5, RBFOX1, RND3, RPL19, RPL30,
RPL34, RPL39, RPL4, RPL41, RPS15A, RPS26, RPS8, RSAD2, S100A4, S100A8, SLC19A2, SLC38A2, SLC7A2, SMG1, SNHG6, SPATA24, SRGN, SSPN, TMEM70, TMOD4, TMSB10, TMSB4X, TNFSF10, TNNC2, TPT1,
TRIM22, TRIM63, TSPAN7, TXNIP, UBC, USO1, USP13, USP54, VDAC1, VHRT, WDR82, ZNF106

Down-regulated or lower (438):
CYB5R1, HIPK3, NDUFB9, UQCRQ, SH3BGR, CAVIN4, MKNK2, ATF4, HSPA1A, LOC100129361, COX6A2, RPL18AP3, SNRPD3, CAB39, DGCR6L, GUCD1, TFRC, PSMA6, PPP1R3A, MYO18B, NDUFS8, RPS21, OAZ1, STIMATE, MMADHC,
EIF3E, HNRNPA1, ANKRD23, LOC729680, COL15A1, PKIA, COQ8A, ANKRD2, PHB2, SBDS, NDUFAB1, DUSP13B, FAM174A, CHCHD2, SNRPG, HSPB7, HSPB6, UBAC1, FEM1A, GAMT, SHISA4, RPS9, SMTNL1, IRF2BPL, FNDC5,
CAPZA2, RPS4X, NQO2, QARS, HINT3, PALLD, MYOM2, AMPD1, MYOZ1, TMEM38A, PSMC6, WSB2, PPP2R3A, LAMTOR5, NDUFB6, FTH1, ENO3, XIRP2, CASQ2, GBE1, RPL11, UCHL3, PSMA1, STUB1, PRKAA2,
NDUFA12, UQCRB, KLHDC3, UBE2E3, HJV, ELOC, CD63, CORO6, NDUFA13, STYXL2, SYNPO, ITGAV, HSPB8, METTL5, BTF3, HSPB2, RPL27, ATP2A1, MICOS13, NDUFS3, EEF1D, UQCRC1, PSMB1, TNNT1, HEBP2,
EEF1A2, PHTF2, RPL36A, LUM, LMOD3, SLMAP, MYH7, ATRAID, FITM1, PCBP1, KLHL31, ERH, ECH1, CACNA1S, PKM, ITGA7, THOC7, FLNC, SUMO2, PGM1, C4orf54, PLN, SAMD4A, PIGP, KEAP1,
NME7, NDUFS7, DES, CACNA2D1, GATD3, EIF4H, METTL21C, PGAM2, NDUFB3, TMEM258, TNNI2, COX5A, COX6B1, RPL21, TPI1, PFN2, RBM24, CRYM, RPL32, NDUFA11, NDUFB5, POMP, LOC653513, CIAO2B, MRPL33,
TRPT1, COPS5, LGALS1, KGD4, CIAO2A, SLC25A11, RYR1, GPX3, EEF1B2, GTF3C6, LRRC47, LSMEM1, HRC, ATP5MK, HSPB3, PABPC4, ZBTB44, AK1, TATDN1, PYGM, UQCR10, CHURC1, ENDOG, OPHN1, UNC45B,
TSPAN8, NEDD4, EIF3J, PFN1, PSMA4, MYO18A, SEC61G, RPL31, ATP5PO, PRDX5, NEDD1, H19, TNNT3, IGFN1, EMC2, SGCA, DHRS7C, MYL6B, UBA52, C1D, ALDOA, MAF1, TUBA1A, CWC15, GLRX5,
ASB2, AOPEP, RPL13, HOMER1, MRPL37, EEF1G, CREG1, RSL24D1, NEXN, FTH1P5, ETFRF1, TNNI1, SMCO1, TBCA, YWHAG, GOT2, GNG5, PEBP4, IGFBP7, MRLN, CRYAB, SERPINF1, GOLGA4, DPM1, SUMO1,
UGP2, EIF3CL, PPDPFL, MLF1, COX4I1, COQ10A, UBR3, TPM3, RPS25, NACA, S100A1, DUSP3, IL17D, SMIM26, SOD1, NACA4P, COX7A1, NDUFA1, EIF3G, MYL12A, SMIM30, CFL2, AKR1C1, GYG1, MIR1-1HG,
KLHL40, ACADM, KTN1, DCTN6, PRR34-AS1, CHCHD10, RETREG1, PVALB, PDLIM3, MYL3, RPL8, BZW2, KPNA3, NFE2L1, CSRP3, MYL12B, SYPL2, KLHDC2, TOP2B, HAT1, ATP1A2, PHYH, RPL13A, RHOBTB1, APOBEC2,
SEC31B, DDX1, LRRC39, JPH1, ACTN3, ACTN2, CAPN3, EPS15, GSTT1, RPL17, NXN, BIN1, RABGGTB, PLPP7, SET, AFG3L2, EEF2, RPS2, NOP53, TRMT112, ALDH2, HSPB1, ANK1, PPA1, FYTTD1,
OBSCN, EIF2A, RPS5, AKR1C3, NIPSNAP2, GPN3, MT-CO3, RPS11, SMPX, RPS15, GPI, FUNDC2, DDIT4L, ATP5MC3, NDUFC1, OLA1, YBX1, NDUFV1, CYSTM1, SELENOW, ADSS1, GYPC, EIF1AY, ALPK3, UQCRC2,
COPS3, TRDN, BAG3, XIRP1, ITGAE, RAD23A, FHL3, FAM220A, MAPK6, RPS16, MYOZ2, RPL3L, SGK1, CUTC, G0S2, LDHA, HSPE1, FAU, PTP4A3, RPL24, LAPTM4B, ATP5MG, DYNLT1, TPM2, EIF2D,
NDRG2, ZFAND5, PRDX1, PARK7, BTBD1, FTL, SVIL, MRPS24, ACO2, AGL, SLN, SYNPO2L, JTB, SERINC1, SPARCL1, RNF11, LDB3, FYCO1, RAB5IF, OSBPL9, LYPLAL1, UQCRH, HCFC1R1, COX5B, IDH2,
NORAD, NDUFB10, UBE2G1, ACYP2, SEMA3C, DBI, GPX1, UQCRFS1, NDUFS2, RTN2, BLCAP, RPL26, MYL11, ART3, ATP5PF, CDKN1B, CACNG1, PINK1, MALSU1, COX7A2, SYNM, MDH2, ZNF91, ATP5MJ, AQP4,
RPL23A, RPL18, NGRN, RPL12, OIP5-AS1, CKMT2, RPL36AL, CYC1, RPL23, MYBPC2, COX6C, HHATL, YBX3, MGST3, BTBD6, ACADVL, ATP5PD, MEF2C, RPS7, DNAJA3, SUB1, ATP5ME, FXYD1, ZYG11B, DUSP26,
NPM1, GPX4, PPP1R1A, GYS1, CCNG1, RPS6, TUBA4A, RPS6KA3, C10orf71, RTRAF, IL32, CKM, ASB5

Gene set: facioscapulohumeral muscular dystrophy DOID-11727 human GSE15090 sample 541
Study: GSE15090
